Gene list: ANO1 knockdown 96h PC3
Species: Homo sapiens
Database: Enrichr library L1000 Kinase and GPCR Perturbations
Set type: genes differentially expressed after knockdown, knockout, mutation or overexpression of the named gene
Resource: https://clue.io/

Up-regulated or higher (300):
AATF, ACADL, ACKR1, ACTA2, ACTL8, ADAM10, ADAM22, ADAT1, ADCY1, ADRA2A, AFDN, AMPD3, ANGPTL7, ANK3, ANKRD6, ARHGEF1, ARSA, ASH1L, ATRX, ATXN3, AZIN1, B2M, B3GALT2, B3GALT5, BAG4,
BMX, BNC1, BRWD1, BTN3A1, C3orf36, C4BPA, CASC3, CASP2, CASP7, CCDC82, CCDC9, CCDC92, CD22, CDKN1C, CDKN2A, CELF1, CELF3, CENPB, CEP250, CFDP1, CGGBP1, CHIT1, CHMP2A, CLUHP3, CNKSR1,
CNTLN, COLQ, COXFA4L2, CREBZF, CSTPP1, CTDSPL, CXCR6, CYBC1, CYP11B2, CYP19A1, DAPK2, DBT, DCAF8, DDX21, DDX41, DENND2D, DGKZ, DKFZP434C153, DLX4, DLX6, DOCK6, DOCK9, DRD2, DRP2, DSP,
DTNB, DUSP21, DYM, EDN2, EEF1D, EEF1G, EGR2, EHD2, ELSPBP1, EML3, EPB41L1, EPB41L4A, EPB41L5, ETFB, EXOC7, EYA2, FAIM, FAM131B, FAM169A, FASLG, FCMR, FKSG49, FLJ11710, FOXC2, FOXJ3,
G3BP1, GABRA6, GJB5, GLOD4, GM2A, GNB5, GNG4, GOLGA3, GOLGA8G, GP6, GPR12, GPR157, GPR6, GRIK2, GTF3C2, GUCY2F, GVINP1, H3C11, H4C1, H4C7, HAPLN2, HERC4, HERC6, HLA-DRB1, HMMR,
HUWE1, IARS2, IL25, INHA, INPP5B, INTS3, JUN, KANSL3, KAZN, KDM4C, KDM5A, KDM6B, KIF13B, KIF5C, KIR2DL4, KIR3DL3, KLF3, LALBA, LDB1, LOC100131532, LOC100507164, LOC202181, LOC440792, LRRK1, LY6G6D,
LZTS1, MAML3, MAN2A1, MAP2K5, MAP2K7, MAPK4, MAPK8, MATR3, MBD4, MCCC1, MCM4, MEAK7, MED4, MGAT5, MGC2889, MICOS10P1, MKI67, MLLT10, MPZL2, MRPL9, MTUS1, MYBL2, MYOZ1, NBR2, NCOA3,
NDUFAF5, NEK1, NF1, NFATC1, NIPBL, NOTCH4, NPAP1, NPY4R, NPY5R, NR5A1, NTNG1, NXPH4, OR7A17, OVOL2, PCDHGA8, PCDHGB5, PCP4, PDE2A, PDGFB, PGM1, PKN2, PLA2G1B, PLA2R1, PLCE1, PLEKHA6,
PLP2, PLPP2, PMS2P3, POF1B, PPARD, PPP5C, PRRC2B, PRRG3, PRSS22, PTK2B, PTPN18, RAP1GAP, RARG, RASA2, RASSF7, RBM3, RPL3, RSRP1, RYR2, SAFB, SAMM50, SDK2, SEC14L5, SELENOP, SEMA3E,
SEMA6D, SETDB1, SH3BP5, SH3GL2, SH3GL3, SH3PXD2A, SHC3, SIN3B, SLC2A6, SLC34A1, SLC5A2, SLC7A2, SLCO1A2, SLF2, SMG7, SMIM8, SMNDC1, SND1-IT1, SNED1, SNRK, SNX27, SOX18, SOX4, SP3P, SPAG11B,
SPG21, SPOCK3, SPTBN5, SREK1, SSPN, STK38, SUZ12P1, SYNJ2, TAS2R13, TCF25, TCIRG1, TES, TET3, TF, TGFBR1, THOC6, TMEM243, TMEM8B, TNFSF14, TNPO2, TRAF3IP2, TRAT1, TREML2, TRIO, TRPC2,
TTLL5, UBE2L3, UFM1, USP22, VEGFD, WDR6, WNT16, WSCD2, XRCC1, ZBED4, ZBTB1, ZFAND1, ZFP36, ZMYM2, ZMYM3, ZNF117, ZNF195, ZNF212, ZNF248, ZNF3, ZNF337, ZNF345, ZNF460, ZNF550, ZNF606

Down-regulated or lower (300):
PEX10, RER1, MTOR, RHO, MAN1A2, PAXBP1, METTL2B, NEK4, GNRH2, GINS4, POLR3F, EXOSC4, YRDC, ZNF74, POLR2L, MTNAP1, NSD2, DNAJC8, JPH2, USP15, UBTD1, BLVRA, ACKR5, GNL3LP1, KCNK7,
MTMR9, KDM5B, VPS28, PCCB, SYDE1, CREB3L1, ENY2, ATOH1, RPS15A, GDF15, PPP2R3C, ABCB1, GPC5, GRIN2A, RAI1, HSF4, ARMC9, CHST11, DPP3, EXOSC7, HPX, DUSP6, KXD1, CCDC86, FLOT1,
CSF1, ELL, LOC100507284, BIN3, GBX2, ZNRF4, LILRP2, USP10, GOSR2, HTR5A, HMGCS1, WWOX, TOMM22, EBF2, DHX29, MAPKAPK5, PWP1, ARID3A, RBMS2, SNAPC5, SFXN1, METTL5, CAPRIN2, IDH3G, SIX6,
PLD2, CEACAM4, AGO2, ADAM20, IER3, GET3, PIH1D1, PPY2P, CCDC70, CNGB3, BNIP1, PRC1, DCUN1D4, PCYT2, ODAM, SH3GL1, TM2D3, DONSON, DNASE1, CFHR2, ERG28, FBXL8, MLXIPL, PRDM11, HIKESHI,
FAH, EXOSC2, UBR4, PRMT8, SLC19A1, CARS2, APPBP2, C9, USP32, P3H4, RPP30, PNMA1, MTMR12, PFN1, PHAF1, TAB1, CEP76, FBXL15, RAB5IF, B4GALT7, POLR3B, TEDC2, SPOUT1, AKAP7, SUV39H1,
ATP6V0A2, PDCD5, SYNJ1, HIF3A, GRK1, BCAS2, RNF126, ARL2, BSCL2, SYNGR2, MIF, ZDHHC6, EPS15L1, RCAN3, RAN, HGH1, RGS20, HLA-DOA, RTN4, ASB13, LRP1B, CDX4, OXA1L, TDG, H1-1,
CLTB, ZFAND5, SSX3, CDK5RAP1, RUVBL2, CT55, BLZF1, CYP3A5, GTF2H5, MED8, LMO7, BMPR1A, DGKB, SLC2A8, TRBV10-2, NSDHL, GART, SEC61A2, RAD51, LASP1, RRP1B, TIMM44, RGS9, RPS24, KIF2C,
NECTIN1, DALRD3, SCLY, ADPGK, WASHC3, ZFP2, MYL7, GDF5, PHB1, GUCA1A, GRWD1, MOS, POP7, KLHL23, SUOX, ATAD3A, ABCC8, YKT6, DDX28, PRDX6, PRSS50, PUF60, POFUT1, CPEB3, NDUFA9,
ASPM, ZFP64, ENOX2, PPP2R5A, NACA2, RPL8, LIMD2, UBA5, DUSP14, GSS, TRMT61A, NPRL3, CFL1, GDNF, DNAAF8, MTERF3, OGFRL1, ZWINT, GNPDA1, AKIP1, RPP40, ERC2-IT1, PANK3, PRDM14, CST2,
PRPF31, AP4S1, EPN2, GPN3, TRIB1, OCEL1, PSMD3, CDC45, ARR3, PPP1R11, TRAPPC8, ZNF35, MATN4, MRPS16, TRIM9, ENOPH1, BLTP3B, EXT1, P2RY1, DR1, TIGAR, MRPL20, OGG1, SNX6, RND3,
EGR1, U2AF2, HEATR1, EXOG, NR6A1, PAX3, NMRK2, FNDC3A, OGFOD2, BDNF, EIF2B1, DCHS2, CBR3, SACS, FGF8, RNF126P1, RPIA, RGS19, STAM, PRMT3, THAP11, DHX30, USP24, ST3GAL2, LLPH,
TSEN34, NR2F6, INTS15, MAT1A, METAP2, PCDHB13, TAT, RNF2, PIN1, FGF21, LRP2, EPM2A, PPIA, TXNRD1, PAGE1, VARS1, CD163, IDS, TRAF3, BTBD1, OR12D2, ROBO3, COPS7B, TMEM208, ELAC1
